Set: CPC006 A549 6H-BRD-K71726959-122.55
Species: Homo sapiens
Database: Enrichr library LINCS L1000 Chem Pert
Set type: genes differentially expressed after treatment with a drug or compound
Resource: https://clue.io/

Up-regulated or higher (131):
AAGAB, NOTCH1, CCND2, IGFBP1, TBC1D1, BEX4, SLC5A6, BRD3OS, KCNMA1, AHCYL2, ZSWIM8, APOOL, ALG8, PPFIBP2, CLCNKB, BIRC2, CLCN4, CIB2, AKAP9, ATXN2L, IL27RA, HNRNPA3, C2orf68, RAB11A, CSAD,
NRSN2, JPT2, ACOX1, ETF1, OGT, TOX4, MIS18A, ATP2B3, KDR, UBQLN2, E2F1, COPS7B, CCR1, ITGA2, DEFB1, RTN3, HAVCR1, JUN, NRF1, PSMB4, P4HA2, SPAG1, ADCY9, TF, DNAJC22,
DDB2, PCLAF, TRIM3, ABI3BP, BCLAF1, IFT81, KERA, ATOSB, KRT19P2, ITGB5, KCNK15, ODR4, FBXO24, DECR2, ALG12, MTCL2, BNIP3L, BET1, AKR1C3, KPNA3, ADAMTS8, CCDC30, HDAC6, IL12A, LAMB4,
LHCGR, ZNF821, DPYSL4, KIF17, ELAVL4, RAD50, EI24, FZR1, ITIH3, TM4SF1, ARHGAP35, PPP1CA, DTNA, KAZN, CA4, LOC145678, CDH6, BAX, KCND3, TAF1A, KLHL20, TMPRSS3, TBC1D13, ABI2, NFATC3,
ANKRD26, CD80, CCL18, SHTN1, ATP8B2, ALOX5AP, TDRD3, ITCH, CD40, RIF1, ATF5, DCAF11, COPS8, NRTN, BTBD7, IFNA14, HFE, PIGF, C1orf56, NPRL3, APRT, OAT, EEF1D, HUNK, C6orf47,
MARS1, NPR1, ZNF329, ATF4, ANK1, APOE

Down-regulated or lower (102):
- NFKBIE (NFKB inhibitor epsilon)
- EML3 (EMAP like 3)
- DNM3 (dynamin 3)
- PRR7 (proline rich 7, synaptic)
- GPR31 (G protein-coupled receptor 31)
- ATP6V1D (ATPase H+ transporting V1 subunit D)
- MOK (MOK protein kinase)
- PLXNA1 (plexin A1)
- ADH5 (alcohol dehydrogenase 5 (class III), chi polypeptide)
- FKBP4 (FKBP prolyl isomerase 4)
- CACNB3 (calcium voltage-gated channel auxiliary subunit beta 3)
- CLEC16A (C-type lectin domain containing 16A)
- CNDP2 (carnosine dipeptidase 2)
- MYRF (myelin regulatory factor)
- CSRP1 (cysteine and glycine rich protein 1)
- AMPD2 (adenosine monophosphate deaminase 2)
- MSX1 (msh homeobox 1)
- ANK3 (ankyrin 3)
- IL1B (interleukin 1 beta)
- ATAD3A (ATPase family AAA domain containing 3A)
- ADCY2 (adenylate cyclase 2)
- GHITM (growth hormone inducible transmembrane protein)
- SCARB1 (scavenger receptor class B member 1)
- ARHGAP25 (Rho GTPase activating protein 25)
- AGPAT4 (1-acylglycerol-3-phosphate O-acyltransferase 4)
- SIKE1 (suppressor of IKBKE 1)
- ERC2 (ELKS/RAB6-interacting/CAST family member 2)
- HERC6 (HECT and RLD domain containing E3 ubiquitin protein ligase family member 6)
- SLC22A5 (solute carrier family 22 member 5)
- PLP1 (proteolipid protein 1)
- AGPAT3 (1-acylglycerol-3-phosphate O-acyltransferase 3)
- RNASEH2A (ribonuclease H2 subunit A)
- PLS3 (plastin 3)
- SLC29A1 (solute carrier family 29 member 1 (Augustine blood group))
- EGFL6 (EGF like domain multiple 6)
- GTF2E2 (general transcription factor IIE subunit 2)
- PLXNB1 (plexin B1)
- EIF2B3 (eukaryotic translation initiation factor 2B subunit gamma)
- SATB1 (SATB homeobox 1)
- ALAD (aminolevulinate dehydratase)
- PHKB (phosphorylase kinase regulatory subunit beta)
- SLC30A10 (solute carrier family 30 member 10)
- SLC19A4P (solute carrier family 19 member 4, pseudogene)
- RPL18 (ribosomal protein L18)
- ATP2B2 (ATPase plasma membrane Ca2+ transporting 2)
- GGTLC2 (gamma-glutamyltransferase light chain 2)
- TSEN2 (tRNA splicing endonuclease subunit 2)
- CUL9 (cullin 9)
- C3 (complement C3)
- XBP1 (X-box binding protein 1)
- NRAS (NRAS proto-oncogene, GTPase)
- ATG2A (autophagy related 2A)
- DMAC2L (distal membrane arm assembly component 2 like)
- CYP3A43 (cytochrome P450 family 3 subfamily A member 43)
- CALML5 (calmodulin like 5)
- SLC38A6 (solute carrier family 38 member 6)
- ICAM3 (intercellular adhesion molecule 3)
- SPN (sialophorin)
- PHKG2 (phosphorylase kinase catalytic subunit gamma 2)
- PLSCR2 (phospholipid scramblase 2)
- RFX1 (regulatory factor X1)
- BAHCC1 (BAH domain and coiled-coil containing 1)
- PLSCR4 (phospholipid scramblase 4)
- USP6NL (USP6 N-terminal like)
- SLC35E2A (solute carrier family 35 member E2A (pseudogene))
- CXCL3 (C-X-C motif chemokine ligand 3)
- B3GALT1 (beta-1,3-galactosyltransferase 1)
- KLHL21 (kelch like family member 21)
- ADM (adrenomedullin)
- RFPL2 (ret finger protein like 2)
- HEG1 (heart development protein with EGF like domains 1)
- ATP2C1 (ATPase secretory pathway Ca2+ transporting 1)
- AOC4P (amine oxidase copper containing 4, pseudogene)
- PLXDC1 (plexin domain containing 1)
- IQGAP1 (IQ motif containing GTPase activating protein 1)
- BAHD1 (bromo adjacent homology domain containing 1)
- PLA2G15 (phospholipase A2 group XV)
- PSMA2 (proteasome 20S subunit alpha 2)
- AMPD1 (adenosine monophosphate deaminase 1)
- CA14 (carbonic anhydrase 14)
- CLDN5 (claudin 5)
- SRC (SRC proto-oncogene, non-receptor tyrosine kinase)
- BECN1 (beclin 1)
- NUSAP1 (nucleolar and spindle associated protein 1)
- GUCY1A2 (guanylate cyclase 1 soluble subunit alpha 2)
- PLOD2 (procollagen-lysine,2-oxoglutarate 5-dioxygenase 2)
- NRIP1 (nuclear receptor interacting protein 1)
- BCAN (brevican)
- SRGN (serglycin)
- PLTP (phospholipid transfer protein)
- IPO13 (importin 13)
- DIAPH1 (diaphanous related formin 1)
- CD6 (CD6 molecule)
- FGF18 (fibroblast growth factor 18)
- OSGIN1 (oxidative stress induced growth inhibitor 1)
- FOXO4 (forkhead box O4)
- CTNND1 (catenin delta 1)
- RFC2 (replication factor C subunit 2)
- CHST2 (carbohydrate sulfotransferase 2)
- CD7 (CD7 molecule)
- ADIPOR1 (adiponectin receptor 1)
- TGM4 (transglutaminase 4)
